# CPC006 HCC515 24H-BRD-K25737009-40.0

Organism: Homo sapiens
Source: Enrichr library LINCS L1000 Chem Pert
Set type: genes differentially expressed after treatment with a drug or compound
Resource: https://clue.io/

Up-regulated or higher (161):
HSD17B11, C11ORF48, HDAC5, AKR1C2, CDHR1, GDI2, ANGPT2, PWP1, ASRGL1, SYK, FOXRED2, CHEK1, KHSRP, SDHAF3, PLS1, LIMCH1, PLCE1, THAP11, MPIG6B, CHCHD7, DNMT3L, IGHM, HBEGF, MCOLN1, TSC22D3,
NOSIP, APOE, ACP1, CENPI, CNTN1, CCR9, C5, ADCY2, VWA7, CTBP2, SYNGR3, CGGBP1, DYNLT1, ARID5A, DENND2D, BET1, GLUL, BMP7, CAV3, TIGAR, ADCYAP1, CORIN, EPHA3, FOXE1, PKP3,
FAAP100, SSBP2, COL8A2, UBQLN2, HTR5A, ELAVL1, DICER1, CCDC144A, CFH, HNF4G, PPARG, DTX3, HEMK1, TKFC, CCDC86, PPAN, CLN8, MAIP1, CEP76, GPHN, CZIB, CCND1, CCNG2, DAG1, CYP1A2,
GABRB3, AKR1B1, MPC2, HHEX, FAM149B1, DCAF10, ERLIN1, PMM2, NPC1, DBH, GCFC2, CDH3, FBXL12, PAX4, CAV2, HPRT1, FABP1, ENTPD1, HEY1, CCL25, ACTG1, ARHGEF3, EPN2, JUN, ZP2,
CFLAR, COBL, C2CD5, CEP83, CDKL1, RPA2, EDEM3, CHRNA9, ENSA, DNAJB1, FSCN1, ZNF839, CREB1, TRIM13, SH3BP5, ADD3, EXOSC8, EPOR, CDK19, FBN1, ATP6AP2, ADH1B, CD99, STIMATE, HDGFL3,
APOBEC3A, ETV2, APEH, EZH1, FAM3A, GFI1, BUB1, B3GALT2, ACLY, HLF, ANP32A, PRKAG2, PHGDH, HS2ST1, GPR22, LOXL1, PTK2B, PCK2, OAT, ATP11B, BCR, HOMER2, KNL1, CRTAP, FERRY3,
PNLIPRP2, HSPH1, TMEM39B, CPD, SMARCD2, ERAP1, CDKN3, FOXG1, DPM2, RRP8, ATG10

Down-regulated or lower (296):
ABCE1, ACADL, ACOT13, ACOT7, ACTB, ACTR5, ADAM3A, ADAM5, ADAMTS7, ADAMTS9, ADCK2, ADCY1, ADGRA2, ADGRE3, AGGF1, AHCYL2, AKR1C1, AKR7A2, AKTIP, ALAD, ALOX12, ALOX12B, ALOX5, ALPL, AMBRA1,
AMD1, AMH, ANAPC5, ANKHD1, ANKLE2, ANKRD12, ANKRD2, ANKRD27, ANO10, ANXA5, AOX1, AP4S1, APAF1, APOA1, APPBP2, APRT, ARAP3, ARHGAP26, ARHGDIB, ARHGEF10, ARHGEF40, ARL1, ARMC8, ARSB, ASB1,
ASB8, ASCL1, ASNS, ASTN1, ATP5ME, ATP5MJ, ATP6AP2, ATP6V0A1, ATP8B4, AVEN, B3GNT3, BCAR3, BCKDHB, BCL6, BMAL1, BTD, BTN3A1, BZW1, C22orf31, C2CD2, C7, CACNA1I, CACNG1, CACNG2, CALR,
CAP2, CAPNS1, CAPRIN1, CASP10, CASP7, CCDC88A, CCNK, CD164, CD47, CD58, CD84, CDC14A, CDC16, CDC27, CDC42EP3, CDH18, CDHR5, CDKL3, CDKL5, CENPA, CES3, CETP, CHIC2, CHRNA4, CHST3,
CIAO3, CLEC5A, CLTC, CLTCL1, CMAS, CMPK1, CNIH1, CNOT4, CNTLN, COA1, COL1A1, COL4A6, COL5A1, COMMD8, COMT, COPB2, COPE, COPS8, COX5B, COX7A2, CPLANE1, CPNE3, CR2, CRB1, CRISP3,
CRK, CSGALNACT2, CSPG4, CTRL, CXCL1, CYP1A1, CYP2C9, CYTH1, DAXX, DBN1, DCAKD, DDAH1, DEGS1, DLX4, DNAAF1, DNAJA2, DOCK5, DOT1L, DPY19L2P2, DTX2, DUSP3, DYNC1H1, EED, EFHC1, EGFR,
EID1, EIF4EBP1, EIF4G1, EIF5A, ELMO1, EMX1, ENOPH1, ETF1, ETV5, FBXW4P1, FERMT2, FGF18, FGFR2, FGFR3, FLAD1, FLJ11292, FOLH1, FPR2, FRAT1, FRAT2, FUBP1, FXYD3, FYN, GABBR1, GABRA5,
GABRG2, GAS7, GDF2, GFI1B, GK, GM2A, GMIP, GML, GMPR2, GNA11, GNB3, GNS, GPATCH3, GPLD1, GPM6A, GPX7, GRM1, GTF2A1, GTF2E2, GUCA2B, GUCY1A2, H2AC4, H2AC6, H2AC8, H2AZ2,
H2BC5, HAT1, HNRNPC, HPCA, HROB, HUS1, IARS2, IDH3G, IER3IP1, IFNA14, IFNW1, IGF1R, IGFBP1, IKBKE, IL1B, IL1R1, IPO7, ITGB5, JMJD6, KCNK5, KIFBP, KIR3DX1, KLHL22, LAGE3, LAMA3,
LDAH, LHCGR, LINC00574, LINC01565, LMX1B, LRRC41, LSR, MACF1, MBTPS1, MPP3, MTA1, MYDGF, NAV2, NENF, NFATC4, NGRN, NR3C1, NR4A3, NRP1, NRSN2, NRTN, NTRK2, OR10J1, OXCT1, PAF1,
PAFAH1B1, PAFAH1B3, PCMT1, PEX11A, PHC1, PIGF, PIK3R3, POP4, PPBP, PPP1R13B, PPWD1, PRKACA, PSMG1, PTK2, PTPRC, PVR, RAB31, RASA1, REEP4, RPL39L, RPN1, SACK1E, SATB1, SHC1, SHTN1,
STAT5B, TEAD3, TENT4A, TFDP1, TGFBR2, TIMM10B, TIMM17B, TMA16, TMEM267, TOMM34, TRAM2, TRAPPC13, TRAPPC6A, TSLIG2, WIPF2, XBP1, YKT6, YRDC, ZC2HC1C, ZKSCAN4, ZNF10
